Organism: Homo sapiens
Source: Enrichr library LINCS L1000 Chem Pert
Set type: genes differentially expressed after treatment with a drug or compound
Resource: https://clue.io/

Up-regulated or higher (49):
- ABL1 (ABL proto-oncogene 1, non-receptor tyrosine kinase)
- ARHGAP28 (Rho GTPase activating protein 28)
- BATF (basic leucine zipper ATF-like transcription factor)
- BHLHE40 (basic helix-loop-helix family member e40)
- CA12 (carbonic anhydrase 12)
- CACYBP (calcyclin binding protein)
- CASP6 (caspase 6)
- CBFA2T2 (CBFA2/RUNX1 partner transcriptional co-repressor 2)
- CCDC144A (coiled-coil domain containing 144A)
- CCDC22 (CCC complex scaffolding subunit CCDC22)
- CDK2 (cyclin dependent kinase 2)
- CDK4 (cyclin dependent kinase 4)
- CFAP45 (cilia and flagella associated protein 45)
- CHMP2B (charged multivesicular body protein 2B)
- CHRDL1 (chordin like 1)
- CHRND (cholinergic receptor nicotinic delta subunit)
- CIZ1 (CDKN1A interacting zinc finger protein 1)
- CLPX (caseinolytic mitochondrial matrix peptidase chaperone subunit X)
- CLTA (clathrin light chain A)
- COL1A1 (collagen type I alpha 1 chain)
- CR2 (complement C3d receptor 2)
- CRISP3 (cysteine rich secretory protein 3)
- CRK (CRK proto-oncogene, adaptor protein)
- DLGAP1 (DLG associated protein 1)
- DLGAP4 (DLG associated protein 4)
- DNAJC9 (DnaJ heat shock protein family (Hsp40) member C9)
- DSG2 (desmoglein 2)
- EDA (ectodysplasin A)
- ELAVL1 (ELAV like RNA binding protein 1)
- EP400 (E1A binding protein p400)
- FN1 (fibronectin 1)
- FRS2 (fibroblast growth factor receptor substrate 2)
- GHR (growth hormone receptor)
- GMNN (geminin DNA replication inhibitor)
- GNB5 (G protein subunit beta 5)
- GPR12 (G protein-coupled receptor 12)
- GTF2E2 (general transcription factor IIE subunit 2)
- HLF (HLF transcription factor, PAR bZIP family member)
- HLTF (helicase like transcription factor)
- IDH2 (isocitrate dehydrogenase (NADP(+)) 2)
- IGHM (immunoglobulin heavy constant mu)
- MAPRE3 (microtubule associated protein RP/EB family member 3)
- MSH6 (mutS homolog 6)
- NAXD (NAD(P)HX dehydratase)
- NOTCH1 (notch receptor 1)
- PLS1 (plastin 1)
- PMAIP1 (phorbol-12-myristate-13-acetate-induced protein 1)
- PTK2B (protein tyrosine kinase 2 beta)
- RPL39L (ribosomal protein L39 like)

Down-regulated or lower (25):
- NPRL3 (NPR3 like, GATOR1 complex subunit)
- CDC42BPA (CDC42 binding protein kinase alpha)
- LILRA6 (leukocyte immunoglobulin like receptor A6)
- CERS4 (ceramide synthase 4)
- LHCGR (luteinizing hormone/choriogonadotropin receptor)
- ADSL (adenylosuccinate lyase)
- XBP1 (X-box binding protein 1)
- SLC5A6 (solute carrier family 5 member 6)
- ME2 (malic enzyme 2)
- ZNF768 (zinc finger protein 768)
- COPZ2 (coat protein complex I subunit zeta 2)
- ITIH4 (inter-alpha-trypsin inhibitor heavy chain 4)
- TSKU (tsukushi, small leucine rich proteoglycan)
- OGFRL1 (opioid growth factor receptor like 1)
- RETREG2 (reticulophagy regulator family member 2)
- KCTD5 (potassium channel tetramerization domain containing 5)
- CDKN2D (cyclin dependent kinase inhibitor 2D)
- AKT1 (AKT serine/threonine kinase 1)
- APEH (acylaminoacyl-peptide hydrolase)
- KCND3 (potassium voltage-gated channel subfamily D member 3)
- RGS2 (regulator of G protein signaling 2)
- DNAH17 (dynein axonemal heavy chain 17)
- STAMBP (STAM binding protein)
- LOXL3 (lysyl oxidase like 3)
- ARID5B (AT-rich interaction domain 5B)

Gene list: CPC006 HA1E 24H-pimozide-10.0
